# KIAA0930

Organism: Homo sapiens
Source: CM4AI KOLF21J CRISPRi Gene Perturbation Atlas, Harmonizome

Up-regulated genes (230):
ZNF26, NUFIP2, F8A1, ANGPTL8, CPO, CHST5, MBL2, ATP6V0D2, OLFM4, AKR7L, ABCG1, FAHD2B, PRAP1, PCDHGA3, TBC1D28, PON1, SC5D, DDI2, AUTS2, OR2L2, WDFY4, ASB15, TBC1D3I, ZSCAN4, ABHD17C,
PGGHG, MYOCOS, SCD, ABHD18, MAP3K7CL, RGS21, GPR146, C15orf62, PCDHAC2, AKAP8L, SRGN, TM7SF3, MANSC4, GGNBP2, TMEM255A, S100A2, TAS2R10, OR8D4, GON4L, SLX1A, LENEP, KCNA2, MEPE, PPM1A, PIK3C2A,
GDF9, DEFA5, RSPO1, FGF4, INAVA, CA6, ATP1B4, CYP4F12, ACE2, TMEM132D, SLC6A18, BMP3, KLKB1, XKR4, PKP2, ANKRD20A1, PRB4, KHDC1L, PCDHB15, NOG, XAF1, CCDC177, MAGEB2, GAPVD1, CEBPZ,
TMPRSS12, KLK12, LYPD5, CELA2A, BTG4, TFEC, SECISBP2L, C1D, CTXN2, SSC5D, TNFSF18, ITGA8, RSPH10B, AQP1, TMEM119, PCDHB10, P2RY2, SSTR1, SCNN1G, EDAR, ALKBH1, ZNF214, RNASE11, CHST12, RGCC,
ACOT12, CDRT4, ZNF250, THSD8, REM1, MS4A4E, ENPP5, CD28, KIAA0319L, PIK3R6, SUSD6, ITGA5, TMEM86B, FANCE, C1orf141, ZNF730, THPO, UCN, ARFGAP2, C2CD3, SLC30A8, HNRNPH1, ANGPTL7, PISD, PMCH,
ATP23, ZC3H11B, MYH13, TEF, SDR16C5, OR1C1, ROBO4, ITM2B, GLRA3, IGSF23, SYT15, OTP, MAGEA12, ACKR2, ODAPH, SULT6B1, WNT7A, HNF4A, CIB3, CFAP210, CARD9, GPR151, VEGFD, TCHH, SOX3,
SPARCL1, SBK3, CYP2S1, LRRC72, TOMT, PALLD, FMO4, IBSP, IL21, S100A5, CSF1R, SEC14L3, GOLGA8M, PRDM13, SON, CCDC42, PMIS2, ZFP3, ADPRH, FAM13A, CISD3, KLK15, ACP5, HIF3A, MAN2B2,
C1orf232, OR2J2, COXFA4L3, PAG1, SMO, GPER1, MITD1, SLC22A14, LGALS12, BRSK2, ZDHHC14, SMYD1, CCL27, PLVAP, WDR35, CHRD, TMEM50A, ASIC4, TCN1, OLIG2, GATA5, COPG1, SYNE3, RTBDN, HUS1B,
PRDM7, HBZ, HAUS7, ZNF302, MIOX, ZNF565, MYOM2, PHF21B, ITK, ATAT1, PSG3, TRPC7, CCNI2, FPR1, LCP2, GSTA1, NEUROD2, CTAGE15, IRAG2, DDN, RIPOR3, ROM1, SPINK4, MPL, TSSK1B,
SERPINC1, ARHGAP36, TUBB8, OTOA, TBL1XR1
